Organism: Homo sapiens
Source: Enrichr library LINCS L1000 Chem Pert Consensus Sigs
Set type: genes differentially expressed after treatment with a drug or compound
Resource: https://maayanlab.cloud/sigcom-lincs/#/Download

Up-regulated or higher (241):
CD40, GALC, RBM15B, FTSJ1, ZFP36L2, ARMCX2, LPCAT4, ACAA2, TMEM185B, FEZ2, PREB, ADRB2, LY86, WDR47, COQ8A, DUOX2, CHST15, TPD52, SLC39A4, SMARCD3, TNNT1, ADA, RELN, ENPP4, MTERF3,
SMAD4, APLP2, TDRD12, DVL1, CYP1B1, FCGR2C, MMD, STMN4, SPINK2, ARPP19, CLIC3, AFF1, KPNA3, CPB1, CUEDC1, BMP4, ATP8A1, RHOT1, IPO13, MAOA, SRC, DDHD2, CDC20, ADNP, POP4,
CCN2, SIX3, VCAN, HBEGF, LBP, OGFOD3, PGC, CDKN2C, MED13, EPB41L4B, C1GALT1C1, UBQLN2, TPM2, MCM7, IL32, IDH2, SAP30, PIK3R4, MRPL33, COL4A3, FOXK2, LMO2, ALDH2, ACSL1, MEST,
SRGN, CXCL11, DUSP11, LAMP3, EXT1, TYMP, NME1, GNA15, PTPRN2, DOCK4, CA11, VDAC1, HHEX, HLA-DRB1, UBP1, BOP1, CDKN2AIP, TGFBRAP1, CAMKK2, IFRD2, FERMT1, CPVL, TXNDC9, THAP11, RAB11FIP1,
TM4SF1, MAP7, SUB1, LIPT1, LRIG1, FKBP1B, TCTA, KRT18, SERPING1, MSH2, HNMT, SIPA1L1, ICAM2, GNAL, MN1, PKP4, PAQR4, RPS6KA5, CDC42EP4, GAD1, SLFN12, KDM3B, ZBTB18, HAT1, APLP1,
FRAT2, CHST2, MTHFD1, PIP, MYCL, SUN1, PDZK1IP1, IMPDH2, LEPR, PCNA, CASP10, CPD, SS18L2, SASH1, LCN2, LY75, PSTPIP2, PSMB3, MYL2, MRPS16, RAB40B, MSANTD2, CENPB, PLOD2, AZGP1,
KCNH2, ANKRD27, IL15, PROM1, ADA2, SLC26A2, TF, PLA2G2A, METTL5, PFKM, VRK1, OAT, THAP12, MYBPC1, TGM2, NFE2L3, CD74, MYH2, FSD1, ACP5, OLA1, IFI30, ZNF217, RFC5, SLN,
ZNF318, CYBA, MYB, MYRF, TSPYL4, RTN3, CITED2, PDE10A, UBR7, ZNF32, KRT23, KAZN, PPP2R5E, GIMAP4, CTSC, ABCE1, SDC2, PCGF2, KCTD14, RASIP1, PRKAR2B, SIK1, GRK5, ZNF185, MAPKAPK3,
SUMO3, KRT7, ADCY9, SCARA3, CRYAB, IL13RA1, BID, RNF138, TGFA, POLB, CHN2, BUB3, LANCL1, PYCARD, MAP3K5, TIMM9, CNR1, GPD1L, BUB1B, GRIA2, PDE4A, GLOD4, PRIM1, CRIM1, MCUB,
PPP1R13B, FAM107A, SP3, HMGB2, ME2, NFE2L2, FNDC3B, NFATC3, TNFSF10, PAPSS1, POSTN, MED17, PBX3, SULF1, TLR4, TRMT61B

Down-regulated or lower (247):
ABCC3, ABCG2, ADGRG2, ADH1B, ADH5, AHNAK2, AKAP13, AKR1C2, AKR1D1, ALDH1A2, AMDHD2, AOC1, AQP3, ARG1, ARHGAP15, ARHGEF6, ARL6IP5, ASB9, ASS1, ATP11B, ATP2B4, BBOX1, BCHE, BCL6, BEX3,
BHMT, BPHL, BPI, C1RL, C7, CACNA2D2, CAPN6, CAPZB, CAST, CCL19, CD81, CD99, CDH1, CDH2, CDK6, CEACAM1, CEACAM6, CEACAM8, CH25H, CHAC1, CLEC2B, CNIH4, COL14A1, COL5A2, CRABP2,
CRYBG1, CSRP2, CTH, CX3CR1, CXCL14, CYP4B1, CYP51A1, DCLK1, DDIT3, DDIT4, DEFA4, DIAPH2, DNAJA1, DNAJA3, ECM1, EEIG1, EIF5, EMP1, EMX2, ENO2, ENPEP, EPHA3, EPS8, ERP29, F3,
FAM13A, FAM13B, FBN2, FGF13, FGG, FRZB, FXYD1, FYB1, G6PD, GANAB, GBE1, GEM, GNAI1, GNAS, GPC3, GPNMB, GRB7, GSTT1, GTPBP8, GUK1, GZMK, HAMP, HMGCS1, HMGN3, HMOX1,
HPGD, HPGDS, HSD11B2, HSPB8, IDI1, IFI16, IFI27, IGF1, IGF1R, IKZF1, IL1B, IL6R, IL6ST, IL7R, ITPKB, KCNMA1, KCTD9, KRT81, LEF1, LGALS3, LHFPL2, LPCAT1, LTB, MAOB, MATN2,
MBNL2, MECOM, MICA, MID1, MME, MMP7, MMP9, MOXD1, MSMO1, MUC1, NDRG1, NECTIN3, NEFM, NELL1, NFIL3, NMRK1, NPC1, NQO2, NR2F1, NREP, NRN1, NUPR1, NVL, OAZ2, OGN,
OLFM4, OPN3, PACSIN2, PDAP1, PDGFD, PDIA3, PEG10, PFKFB3, PGLYRP1, PHLDA2, PIN1, PKM, PLP1, POPDC3, PPP3CA, PRG2, PRKCQ, PRODH, PRTN3, PTGDS, PTN, PVALB, PXMP2, R3HDM4, RAD23B,
RBM34, RGS13, RIPOR2, S100A10, S100A11, SCD, SCGB1D2, SCGB2A1, SCNN1A, SDCBP, SEMA3A, SEMA3C, SERF2, SERINC5, SERPINA5, SERPINB6, SLA, SLC16A2, SLC2A1, SLC2A3, SLC2A5, SLC47A1, SLC7A11, SLC7A5, SLIT2,
SLPI, SMPDL3A, SNAI2, SNAP25, SNX7, SPDEF, SPINK5, SPP1, SPRED2, SPRY2, SPRY4, SQSTM1, SRPX, ST3GAL1, ST3GAL6, STIMATE, STMN2, STOM, SUPT3H, SVEP1, SWAP70, TAGLN2, TCN1, TENT5A, TFPI,
TGFBR2, TIMP3, TLE1, TMEM41B, TNC, TNIP1, TOX, TPSAB1, TPSB2, TRAF3IP2, TSC22D3, TUBB2B, UBE2S, UGDH, USP6NL, VAMP1, VAT1, VCL, WDR26, WFDC2, ZBTB10, ZNF586

Gene list: Olomoucine
